Organism: Homo sapiens
Source: Enrichr library RNAseq Automatic GEO Signatures Human
Set type: genes differentially expressed between conditions of a GEO RNA-seq study

Up-regulated or higher (250):
ABCA8 ABCC3 ABL2 ACE ACOXL ACSF2 ADRB2 AKAP12 ALS2CL AMIGO2 AMOTL1 AMOTL2 ANK2 ANKRD1 ANO1 ANTXR1 APOBEC3B ARHGAP22 ARHGDIB ARHGEF28 ATG14 ATP9A AXL BATF3 BCAS3
BEX1 BEX5 BIRC3 BMP4 C10orf55 CALCOCO1 CCN1 CCN2 CCND1 CCNL2 CD44 CD6 CD68 CDC50B CDKN1A CFLAR CH17-472G23.4 CHRNA1 CHST11 CLK1 COL6A3 COL8A1 CRIM1 CST1 CST6
CTDSP2 CTDSPL CTSS CYFIP2 CYP7B1 CYTH3 DACT3 DHRS1 DHRS7 DLC1 DNAH5 DNAJC6 DNMBP DST DUSP14 DUSP5 DYSF EDN1 EEF1A1 EFEMP1 EGFR EIF4B ELK3 ERRFI1 ESR1
ETS1 FAM167A FAT4 FBXO32 FHL2 FKBP1A FMNL3 FOXN3 FRMD6 FZD7 GAB2 GABARAPL1 GADD45B GPR156 GPR161 GPR176 GPRC5A GPRC5B HBEGF HDAC9 HEG1 HES2 HHAT HIVEP1 HLA-B
ID3 IGF1R IGF2BP2 IL17RD IL23A IL6 INHBA INHBB INPP4B IQGAP3 IRAK2 ITGA2 ITGB2 ITGB4 ITPRIPL2 JPH2 KCNS3 KIAA0586 KLF6 KRT6B KRT7 KRT75 KRT80 KRTAP2-3 KRTAP3-1
L3HYPDH LAMA3 LAMB3 LCN2 LENG8 LGALS8 LGI2 LIF LPXN LRIG1 LTBP2 MACF1 MAGEA3 MAP2 MAPK8IP3 MEGF6 MELTF MGLL MICAL3 MPP4 MSRB3 MT1X MT2A MYO7B MYPN
NAV3 NBPF26 NBPF8 NCF2 NEDD4L NFKBIA NIBAN1 NLRP10 NNMT NNT NOG NPIPA1 NRBP2 NSG1 NT5E NUAK1 NUPR1 P2RX7 PDE4DIP PDGFB PDLIM5 PEA15 PIK3CD PILRB PIM1
PKD1P6 PKHD1 PLAU PMEPA1 PODXL PPP1R14C PPP1R15A PRSS23 PTTG1IP PXDN RBMS2 RELB RFTN1 RGMB RHOB RNF157 ROBO4 RP11-512M8.5 RPL39L RPS27 RUNX1 S1PR1 SAMD4A SASH1 SAT1
SERPINA1 SERPINE1 SESN3 SGK1 SH3BP4 SH3TC2 SIRPB1 SIRPD SIX4 SLC1A1 SLC1A3 SLC1A4 SLC20A1 SLC37A2 SLC44A4 SLC9A2 SMAD3 SMURF2 SNAPC1 SNHG32 SPNS2 SPTLC2 ST6GAL1 STAT2 STC2
SUN1 SYNE2 TENM3 TGFBI TGFBR2 TGM2 THBS1 TLR4 TM4SF1 TMPPE TNFAIP3 TNFRSF11B TNIP1 TNS3 TRIO TUBA1A TUBD1 TUFT1 UBASH3B WNT5B YPEL2 ZBED2 ZBTB20 ZBTB38 ZC3H7B

Down-regulated or lower (250):
ABCA1, ABLIM1, AC004556.1, ACTG2, AGR2, AKR1E2, ALDH3A1, ALDH3A2, ALKBH5, AREG, ARHGAP23, ASF1A, ATP5MC1, BHLHE40, C5, C5orf46, CA12, CADPS2, CALB2, CCNA1, CCT4, CD55, CDC123, CDH1, CDH11,
CDH12, CEACAM6, CHRDL1, CHRM3, CLMP, CMBL, COMMD3, COTL1, CRABP2, CREG2, CTH, CTSC, CYB5B, DARS2, DBNDD2, DDX46, DHRS2, DHX15, DONSON, DPP4, ECD, EDIL3, EEF1A2, EFNB2, EHF,
EIF2S1, EIF2S2, EIF4G2, EIF4H, EIF5, EPGN, EPHA5, EPN3, F2RL1, FAM131B, FAM162A, FGFBP1, FH, FHL1, FLNC, FLT1, FN1, FOXL1, FUT8, FZD4, G6PD, GALNT12, GFM1, GJA1, GMPS,
GOT2, GPT2, GRPR, GSPT2, GSR, H1-0, H1-3, H2AC12, H2AC13, H2AC20, H2AC7, H2BC10, H2BC11, H2BC12L, H2BC13, H2BC14, H2BC17, H2BC26, H2BC3, H2BC4, H2BC7, H2BC8, H2BC9, H4C11, H4C14,
H4C16, H4C2, H4C3, HAS2, HAS3, HES1, HK1, HK2, HOXB13, HPGD, HS3ST3A1, HS6ST2, HSPH1, ID1, ID2, IFI44L, IFIT1, IL13RA2, IL20RA, INTS13, IPO5, ITPR1, KARS1, KITLG, KLK5,
KRT17, LAP3, LDHA, LTBP1, LXN, MALL, MAP2K6, MATN2, MDK, ME1, MIPEP, MPRIP, MRPL19, MRPL39, MRPL40, MRPL47, MTHFD1, MUC5B, MYBL2, NDRG1, NEFL, NES, NGEF, NOTCH3, NOX5,
NPAS3, NPR3, NQO1, NR2F1, NTSR1, OSR1, OTULINL, P4HA1, PALMD, PARM1, PDE3A, PDGFRA, PDHA1, PDIA3, PGK1, PHACTR3, PHLDA2, PI3, PITPNM3, PLA2G4A, PLAT, PLEKHA2, POFUT4, POMP, POU3F2,
PRAC1, PRDX6, PRRX2, PRSS35, PSMD11, PTGES, PTGFR, PTGS2, PTHLH, PTPRG, PYGL, RAB3D, RANBP1, RASL11A, RELN, RGS2, RP1-34B20.21, RP11-1319K7.1, RP11-195E2.2, RRM1, RTRAF, S100A14, S100A6, S100A9, SDC1,
SERPINB1, SERPINB5, SF3B3, SFN, SFXN1, SHC4, SHISA2, SHISAL1, SIDT1, SIPA1L2, SKP2, SLC39A9, SLPI, SMAP2, SMARCA1, SPDEF, SPRY4, SSBP1, ST3GAL1, STEAP4, SUCLA2, SULF2, SUPV3L1, SUSD1, SYTL2,
TCN1, TENT5A, TENT5C, TFF1, TGFB3, TMEM158, TMEM200C, TMEM62, TMTC1, TNFRSF11A, TNIK, TP53I11, TRIB2, TRIM16, TRMT6, TSPYL5, UQCC5, UQCRFS1, UTP4, VDAC2, WSCD1, ZNF415, ZNF503, ZNF702P, ZYX

Gene list: Pattern Occupation Hdacs Determines GSE137200 1
Study: GSE137200
